Gene set: BC-62-RZ55_0.01uM
Species: Homo sapiens
Database: Harmonizome dataset NIBR DRUG-seq U2OS MoA Box Gene Expression Profiles
Description: Dose=0.01uM, Flavopereirine, 5-HT Reuptake Inhibitors;Acetylcholinesterase Inhibitors;DNA-Intercalating Drugs targeting ACHE, SLC6A4 (Novartis, 65171)
Link: https://pubchem.ncbi.nlm.nih.gov/compound/65171
Set type: drug perturbation
Association: gene-drug perturbation associations by differential expression of gene following drug perturbation
Measurement: gene expression by RNA-seq

Increased expression (4):
- MYL6 (myosin light chain 6)
- RRP9 (ribosomal RNA processing 9, U3 small nucleolar RNA binding protein)
- ARHGAP40 (Rho GTPase activating protein 40)
- ANXA11 (annexin A11)

Decreased expression (3):
- RABEP1 (rabaptin, RAB GTPase binding effector protein 1)
- AAGAB (alpha and gamma adaptin binding protein)
- IPO5 (importin 5)
